Organism: Homo sapiens
Source: Harmonizome dataset CM4AI KOLF21J CRISPRi Gene Perturbation Atlas
Set type: gene perturbation
Association: gene-gene perturbation associations by differential expression of gene A following perturbation of gene B
Measurement: gene expression by RNA-seq

Increased expression (253):
UCN, CABS1, CCL1, WT1, GJB4, SLC22A13, ARHGAP36, DMRTC1B, FAM156B, OLIG1, LILRB3, MLEC, MYBPC3, ABHD16B, NPAP1, VTA1, CTRC, SERPINA11, GNL3, OR8A1, IL22RA1, NANOS2, TNFRSF6B, CELA3B, HES5,
C19orf67, MYOM3, TERF1, LGALS9, MYO1A, ASGR2, KLLN, AIPL1, MPP4, KIAA1755, SLC10A6, FGF2, CCDC87, ATOH1, FAM216B, GFI1, CXCL5, CYP4F12, ABCG5, FSCN2, OR1L6, SLC28A2, KCNE2, MISP, GPR101,
CRYGC, KRTAP12-1, COXFA4L3, NECTIN4, ATP5ME, PTH1R, OTOF, GBP4, ROPN1L, RHCG, ELOVL3, SRGN, MUSTN1, TMPRSS4, CCN3, SEPTIN5, SPATA31F1, EXOC1L, DEFB109B, C8orf90, CFAP97D2, H4C15, CIBAR2, GLYATL1B, PPDPFL,
LORICRIN, PLAAT4, PROX2, ADRB1, DMP1, MTNR1B, IL12RB1, RLBP1, TBX20, USH1G, TAS2R5, SRL, TSSK4, SLC6A18, NKAPL, DEFB1, IRF8, MIOX, GATA1, OSTN, SDR16C5, PRG4, LRRC72, STARD6, HSPB6,
CD79A, GAST, NXPE1, NR1H4, SMCO1, IFI16, THTPA, KCNS2, KRT222, PTGIR, UGT2B17, CALHM1, HOXD1, F2RL2, C11orf16, C16orf78, SERPINB10, CFI, KCNA6, ALOX15B, WDFY4, DQX1, BATF2, OR1B1, DYTN,
MBOAT4, CABP5, CT55, OXGR1, TRIM55, CGB7, PCDHGA7, TSPAN19, GPR150, GPR146, ASXL3, SERPINB2, GPRC6A, CLEC18B, EOMES, SLC17A7, VMO1, TCAP, RGS8, SOS2, SERPINA5, VWA7, SMYD1, TTC16, RSF1,
CHRNA1, SLC17A8, PIP, USP11, NR5A1, CFP, TEX35, ITPKA, TOMM5, APOA5, NLRP9, ZBED6, CD8A, LPA, BIN2, WNT5A, TRPM2, SYTL4, DMRTC1, CIB4, IFNE, CLCNKA, TMPRSS13, CHRM1, GH2,
FXYD5, PSORS1C1, FAM25C, PITX3, NRSN1, SMCO3, TRPM8, DCAF8L2, SPCS1, CFAP90, SPINK5, SRSF11, NR1H2, MFN2, ADRB2, CCDC85C, HCST, ABLIM3, DDX6, PTPRF, MCM6, IDH1, POU2F2, HNRNPA2B1, TCAIM,
P2RX3, CDK5RAP1, COX7A2, TPPP3, ACYP1, KDM2B, CHD3, MEPE, CDK12, TCF15, IL17RE, HDDC3, ARHGAP33, TRDMT1, SESN3, SEMA4F, NPTX1, MKNK2, SARM1, EIF1, KRAS, TARS3, MMP24OS, INA, TTC1,
TMEM9, MRTO4, TBCB, STK16, ATE1, USP47, FZR1, MAPK1, FOXK1, FEN1, NDUFS4, MBNL1, BNIP3, EBP, B3GNT2, SLC16A2, IPO5, TMTC3, GSTP1, ANKS3, PXK, GFER, PTGES3L, RAPH1, ATP5F1B,
SLC22A2, RAB2B, CDK4

Decreased expression (109):
- TSPYL1 (TSPY like 1)
- IQGAP2 (IQ motif containing GTPase activating protein 2)
- EGFR (epidermal growth factor receptor)
- SMIM19 (small integral membrane protein 19)
- FAM161A (FAM161 centrosomal protein A)
- NPB (neuropeptide B)
- NDUFB5 (NADH:ubiquinone oxidoreductase subunit B5)
- DXO (decapping exoribonuclease)
- ALPK2 (alpha kinase 2)
- ALKBH6 (alkB homolog 6, nucleotide demethylase)
- TTLL13 (tubulin tyrosine ligase like 13)
- APLN (apelin)
- ISG20L2 (interferon stimulated exonuclease gene 20 like 2)
- SRC (SRC proto-oncogene, non-receptor tyrosine kinase)
- ALOX12B (arachidonate 12-lipoxygenase, 12R type)
- TMEM79 (transmembrane protein 79)
- HLCS (holocarboxylase synthetase)
- HS3ST4 (heparan sulfate-glucosamine 3-sulfotransferase 4)
- BNC1 (basonuclin zinc finger protein 1)
- CFAP44 (cilia and flagella associated protein 44)
- CTSO (cathepsin O)
- MROH6 (maestro heat like repeat family member 6)
- SOST (sclerostin)
- VSTM2A (V-set and transmembrane domain containing 2A)
- NCCRP1 (NCCRP1, F-box associated domain containing)
- SLC28A1 (solute carrier family 28 member 1)
- SPHK1 (sphingosine kinase 1)
- POPDC1 (popeye domain cAMP effector 1)
- CYP3A43 (cytochrome P450 family 3 subfamily A member 43)
- ETV2 (ETS variant transcription factor 2)
- ADAMTSL2 (ADAMTS like 2)
- TPPP (tubulin polymerization promoting protein)
- SPON2 (spondin 2)
- CA1 (carbonic anhydrase 1)
- TMIGD3 (transmembrane and immunoglobulin domain containing 3)
- CD53 (CD53 molecule)
- PARP3 (poly(ADP-ribose) polymerase family member 3)
- VAV1 (vav guanine nucleotide exchange factor 1)
- CTSF (cathepsin F)
- ADGRD1 (adhesion G protein-coupled receptor D1)
- CLXN (calaxin)
- JHY (junctional cadherin complex regulator)
- DNAAF19 (dynein axonemal assembly factor 19)
- CEND1 (cell cycle exit and neuronal differentiation 1)
- CCDC178 (coiled-coil domain containing 178)
- KHDC1L (KH domain containing 1 like)
- ART4 (ADP-ribosyltransferase 4 (inactive) (Dombrock blood group))
- SPATS1 (spermatogenesis associated serine rich 1)
- TSSK6 (testis specific serine kinase 6)
- SCARA5 (scavenger receptor class A member 5)
- ZNF98 (zinc finger protein 98)
- PTPRQ (protein tyrosine phosphatase receptor type Q)
- PCDHB10 (protocadherin beta 10)
- MOV10L1 (Mov10 like RNA helicase 1)
- CXCR2 (C-X-C motif chemokine receptor 2)
- RAB36 (RAB36, member RAS oncogene family)
- OR52N2 (olfactory receptor family 52 subfamily N member 2)
- GAB2 (GRB2 associated binding protein 2)
- GOLGA7 (golgin A7)
- STXBP1 (syntaxin binding protein 1)
- VIL1 (villin 1)
- GLYATL1 (glycine-N-acyltransferase like 1)
- HACL2 (2-hydroxyacyl-CoA lyase 2)
- SPEF2 (sperm flagellar and cilia associated 2)
- DIS3L (DIS3 like exosome 3'-5' exoribonuclease)
- PRSS8 (serine protease 8)
- TRIM27 (tripartite motif containing 27)
- DACH1 (dachshund family transcription factor 1)
- TRMT112 (tRNA methyltransferase activator subunit 11-2)
- MAP3K4 (mitogen-activated protein kinase kinase kinase 4)
- NOTCH3 (notch receptor 3)
- YAP1 (Yes1 associated transcriptional regulator)
- MICALL2 (MICAL like 2)
- TTC38 (tetratricopeptide repeat domain 38)
- GPR173 (G protein-coupled receptor 173)
- PADI3 (peptidyl arginine deiminase 3)
- ENPP3 (ectonucleotide pyrophosphatase/phosphodiesterase 3)
- HTRA1 (HtrA serine peptidase 1)
- ORC1 (origin recognition complex subunit 1)
- ATMIN (ATM interactor)
- MRPL14 (mitochondrial ribosomal protein L14)
- WDR33 (WD repeat domain 33)
- PARP16 (poly(ADP-ribose) polymerase family member 16)
- RALGAPA1 (Ral GTPase activating protein catalytic subunit alpha 1)
- NUP153 (nucleoporin 153)
- MARK1 (microtubule affinity regulating kinase 1)
- SARS2 (seryl-tRNA synthetase 2, mitochondrial)
- IGDCC4 (immunoglobulin superfamily DCC subclass member 4)
- SDCBP2 (syndecan binding protein 2)
- PCSK4 (proprotein convertase subtilisin/kexin type 4)
- RNASE4 (ribonuclease A family member 4)
- PSMA6 (proteasome 20S subunit alpha 6)
- OVOL2 (ovo like zinc finger 2)
- PTMS (parathymosin)
- ULK2 (unc-51 like autophagy activating kinase 2)
- ITGB1BP2 (integrin subunit beta 1 binding protein 2)
- CBX4 (chromobox 4)
- PWWP2B (PWWP domain containing 2B)
- ASAP1 (ArfGAP with SH3 domain, ankyrin repeat and PH domain 1)
- H2BC13 (H2B clustered histone 13)
- C5orf15 (chromosome 5 open reading frame 15)
- CNTROB (centrobin, centriole duplication and spindle assembly protein)
- DNAAF2 (dynein axonemal assembly factor 2)
- ALOX12 (arachidonate 12-lipoxygenase, 12S type)
- MSANTD7 (Myb/SANT DNA binding domain containing 7)
- ST3GAL2 (ST3 beta-galactoside alpha-2,3-sialyltransferase 2)
- RBFA (ribosome binding factor A)
- HNMT (histamine N-methyltransferase)
- DYRK4 (dual specificity tyrosine phosphorylation regulated kinase 4)

Set: NGFR
nerve growth factor receptor. Nerve growth factor receptor contains an extracellular domain containing four 40-amino acid repeats with 6 cysteine residues at conserved positions followed by a serine/threonine-rich region, a single transmembrane domain, and a 155-amino acid cytoplasmic domain. The cysteine-rich region contains the nerve growth factor binding domain. [provided by RefSeq, Jul 2008] (NCBI Entrez Gene Database, 4804)
